Gene list: CRCGN010_HEPG2_24H:I10
Species: Homo sapiens
Database: Harmonizome dataset Carcinogenome Chemical Perturbation Carcinogenicity Signatures
Description: acetohexamide 2.62 um perturbation at 24 h in HEPG2 (Carcinogenome)
Set type: small molecule perturbation
Association: gene-small molecule perturbation associations by differential expression of gene following small molecule perturbation
Measurement: gene expression by L1000 assay

Increased expression (26):
ABCC5, MSRA, CSK, PPARG, PEX11A, MAP7, PLS1, JADE2, GPER1, NUCB2, DIPK1A, TGFBR2, GPATCH8, PRR15L, FHL5, NOTCH1, CHMP6, NR1H2, CHN1, ADRB2, TIMM22, TLR4, ZNF239, STIMATE, NXPE3,
UFM1

Decreased expression (13):
- CCNB2 (cyclin B2)
- ADI1 (acireductone dioxygenase 1)
- LOC124907782 (dual specificity protein phosphatase 22)
- RNF167 (ring finger protein 167)
- CASP7 (caspase 7)
- TLE1 (TLE family member 1, transcriptional corepressor)
- ZMIZ1 (zinc finger MIZ-type containing 1)
- STAT1 (signal transducer and activator of transcription 1)
- ICAM5 (intercellular adhesion molecule 5)
- GOLT1B (golgi transport 1B)
- PLK1 (polo like kinase 1)
- IDH1 (isocitrate dehydrogenase (NADP(+)) 1)
- HERPUD1 (homocysteine inducible ER protein with ubiquitin like domain 1)
